Set: CPD001 MCF7 24H-vorinostat-10.0
Species: Homo sapiens
Database: Enrichr library LINCS L1000 Chem Pert
Set type: genes differentially expressed after treatment with a drug or compound
Resource: https://clue.io/

Up-regulated or higher (160):
ACOX3, ADAM22, ADAM23, ADARB1, ADCYAP1, AKR1C3, ALDH3A2, ANGPTL2, ANKRA2, ANXA9, AOX1, AP1G2, APBA1, APBB2, APOC4, APOD, ARHGDIA, ARHGEF18, ARID1A, ASH1L, ATN1, ATP6V0A2, AURKA, AVP, BABAM2,
BBIP1, BEST2, BIN3, BNIP3, BRCA2, C2CD2L, CACNA1D, CACNA1F, CALU, CAMK2B, CAPN1, CAPRIN1, CCDC144A, CCNA1, CCNA2, CCND2, CDC20, CDK10, CDKN2A, CDKN2D, CEP68, CEP85, CFH, CHERP, CLCN7,
CLEC16A, CLU, CMPK1, COL1A1, COPS7B, COPS8, CPNE3, CRH, CRISP1, CRYGB, CRYGC, CTNNA1, CYP2E1, DCLK1, DDX52, DHRS12, DICER1, DKFZP434A062, DKK3, DMTN, DPM2, DPT, DR1, DST, DTL,
DUSP22, ECEL1, EN2, ENSA, EPS8, ETV2, FAM234B, FAM53C, FBXO24, FSHB, FSHR, GALR2, GHR, GK, GNAI3, GRIP2, GRK6, GRM1, GSC2, GTF2H3, GUCY1B2, HAB1, HDGFL3, HEG1, HLA-F-AS1,
HMGXB4, HMOX1, HSP90B1, IDUA, IFT122, IGF1R, IGF2R, IGHA1, IL13RA1, IL16, IRS1, ITGB3, KATNA1, KDM6A, KRAS, L1CAM, LETM1, LHX3, LIG3, LIMCH1, MIA2, MPIG6B, NCK1, NOTCH1, NOX4,
NR0B1, NR0B2, NR2F6, NRG1, PDGFRA, PLEC, PLPBP, PNLIPRP2, PPP1R3D, PPP2R3B, PPP6R1, PRG4, PRPF18, PTK2B, PTN, PTPN12, PTPRC, PYY, RAB3GAP2, RARB, RELB, SIGLEC8, SLC27A3, SLCO5A1, SNX6,
ST3GAL6, TAF7L, TDRD3, TFAP2A, VCAM1, XK, ZC3H7B, ZNF492, ZWINT, ZXDB

Down-regulated or lower (202):
AARSD1, AASDHPPT, ACTL8, ACTR5, ADAM5, ADCY1, ADCY2, ADD3, ADGRB1, ADGRE3, AFF1, AFM, AGER, AGK, AKR1C1, AMD1, ANKRD55, AP1M2, APAF1, APOBEC3G, ARHGAP25, ARHGAP35, ARHGEF40, ARID4B, ARL1,
ARL6IP4, ARMC8, ASAH1, ASB1, ASB8, ASGR1, ASMT, ASPN, ATG9A, ATP2A3, ATP2C1, ATP5MG, ATP9A, ATRX, AVPI1, B3GALT1, BABAM2, BAHD1, BLCAP, BLK, BMP5, BSPRY, BTN3A1, C2CD2, CACNG2,
CADM4, CALY, CASP10, CASP3, CCHCR1, CCL18, CCL5, CCNT2, CCT8L2, CCZ1, CD24, CD244, CD3G, CD44, CD47, CD80, CD84, CDC123, CDC14A, CDH16, CDKL5, CEP135, CEP83, CHD3, CHD7,
CLCA1, CLPTM1, CLTB, CNN3, COA1, CREB3L1, CROCC, CRYZ, CSNK1G1, CSNK2A1, CSPG5, CTRL, CTSE, CXCL2, CYB5B, DAXX, DCAF8, DCAKD, DDOST, DDR1, DEGS1, DGCR6L, DIMT1, DMP1, DNAJA2,
DNAJC4, DPP6, DSCC1, DSP, DUSP3, DUSP4, DVL2, EBP, EED, EFCAB14, EHMT1, EIF2AK1, EML3, EPB41L2, EPO, EPS8L3, ERAP1, EXOSC2, EXOSC4, FBLN2, FBRS, FBXO11, FERMT2, FGFR2, FKBP4,
FPGT, FRMPD1, FRZB, GABBR2, GABPA, GABRR2, GAPDH, GCNT1, GFI1B, GLOD4, GLRX3, GMIP, GNPAT, GOSR1, GPR161, GPR65, GRM4, HADH, HEATR1, HEMK1, HLA-DMA, HLA-DRA, HMG20B, IKBKE, JADE2,
JPT2, KLF15, LINC01558, LINC01565, LSR, MNAT1, MOG, MYL9, NOSIP, NRIP1, NUDT21, NVL, OXCT1, P2RY13, PCM1, PCMT1, PIK3C2B, PLK1, POLD4, POP4, PRR15L, PSME2, RFX5, RPN1, S100A13,
SHB, SLC25A46, SMNDC1, STAT5B, TAF6, TCERG1, TIMM17B, TMCO1, TOP2A, TRAPPC6A, UBE2L6, UBE3C, URI1, USP14, UTP25, WIPF2, YJU2, ZC2HC1C, ZNF589, ZNF839, ZNHIT1, ZPBP, ZRSR2, ZSCAN12, ZSCAN16,
ZYX, ZZEF1
